# BRD-A55416093_-666_A375_6.0_h_10.0_um

Organism: Homo sapiens
Source: Harmonizome dataset LINCS L1000 CMAP Signatures of Differentially Expressed Genes for Small Molecules
Set type: small molecule perturbation
Association: gene-small molecule associations by differential expression of gene following small molecule perturbation
Measurement: gene expression by L1000 assay

Increased expression (48):
- 1060P11.3
- ADI1 (acireductone dioxygenase 1)
- ADM (adrenomedullin)
- ALCAM (activated leukocyte cell adhesion molecule)
- ARID4B (AT-rich interaction domain 4B)
- BASP1 (brain abundant membrane attached signal protein 1)
- BTG1 (BTG anti-proliferation factor 1)
- CD24 (CD24 molecule)
- CD36 (CD36 molecule (CD36 blood group))
- CD74 (CD74 molecule)
- CDC50B (cell division cycle 50 P4-ATPase accessory subunit B)
- CEMIP2 (cell migration inducing hyaluronidase 2)
- CLU (clusterin)
- CPB1 (carboxypeptidase B1)
- CPE (carboxypeptidase E)
- CYTIP (cytohesin 1 interacting protein)
- DDIT4 (DNA damage inducible transcript 4)
- DHRS2 (dehydrogenase/reductase 2)
- DUSP4 (dual specificity phosphatase 4)
- DYNLT3 (dynein light chain Tctex-type 3)
- GOLGA8A (golgin A8 family member A)
- GREB1 (growth regulating estrogen receptor binding 1)
- HEY1 (hes related family bHLH transcription factor with YRPW motif 1)
- HLA-DQA1 (major histocompatibility complex, class II, DQ alpha 1)
- HLA-DQB1 (major histocompatibility complex, class II, DQ beta 1)
- HLA-DRB1 (major histocompatibility complex, class II, DR beta 1)
- HNMT (histamine N-methyltransferase)
- HNRNPD (heterogeneous nuclear ribonucleoprotein D)
- IGFBP5 (insulin like growth factor binding protein 5)
- KRT7 (keratin 7)
- LAMP5 (lysosome associated membrane protein 5)
- LYZ (lysozyme)
- MAP7 (microtubule associated protein 7)
- MAPK13 (mitogen-activated protein kinase 13)
- MTA1 (metastasis associated 1)
- NR3C1 (nuclear receptor subfamily 3 group C member 1)
- PLXNC1 (plexin C1)
- S100A8 (S100 calcium binding protein A8)
- SAMSN1 (SAM domain, SH3 domain and nuclear localization signals 1)
- SDC2 (syndecan 2)
- SLC16A6 (solute carrier family 16 member 6)
- SLC1A4 (solute carrier family 1 member 4)
- SLC27A3 (solute carrier family 27 member 3)
- SLC7A11 (solute carrier family 7 member 11)
- TBX3 (T-box transcription factor 3)
- TFF1 (trefoil factor 1)
- THBS1 (thrombospondin 1)
- VCAN (versican)

Decreased expression (28):
- KANK2 (KN motif and ankyrin repeat domains 2)
- LAMC2 (laminin subunit gamma 2)
- CD59 (CD59 molecule (CD59 blood group))
- TM4SF1 (transmembrane 4 L six family member 1)
- ADRB2 (adrenoceptor beta 2)
- PDGFA (platelet derived growth factor subunit A)
- ALDH1A3 (aldehyde dehydrogenase 1 family member A3)
- GPM6B (glycoprotein M6B)
- SPRY2 (sprouty RTK signaling antagonist 2)
- HMGA2 (high mobility group AT-hook 2)
- PTPN12 (protein tyrosine phosphatase non-receptor type 12)
- HMGCS1 (3-hydroxy-3-methylglutaryl-CoA synthase 1)
- H3-3B (H3.3 histone B)
- TGFB1I1 (transforming growth factor beta 1 induced transcript 1)
- DKK1 (dickkopf Wnt signaling pathway inhibitor 1)
- UGCG (UDP-glucose ceramide glucosyltransferase)
- SOX9 (SRY-box transcription factor 9)
- EML3 (EMAP like 3)
- MBP (myelin basic protein)
- SMAGP (small cell adhesion glycoprotein)
- PRKCA (protein kinase C alpha)
- ELK3 (ETS transcription factor ELK3)
- GSAP (gamma-secretase activating protein)
- NKX3-1 (NK3 homeobox 1)
- MOK (MOK protein kinase)
- EPHA2 (EPH receptor A2)
- S100A2 (S100 calcium binding protein A2)
- ITGA6 (integrin subunit alpha 6)
